Busulfan-9 mg/kg in Corn Oil-Rat-Bone marrow-3d
Rattus norvegicus, Enrichr library DrugMatrix

Set type: genes differentially expressed in rat or human cells and tissues after a compound
Resource: https://ntp.niehs.nih.gov/drugmatrix/

Up-regulated or higher (335):
Glrx3, Pcna, Gpx3, Guk1, Bap1, Dennd5a, Psmb4, Idh3g, LOC100910973, LOC498277, Rps3a, Capg, Atp5mf, Rpl29, Minpp1, Vcam1, Fcna, Pycard, Selenop, Ifrd2, Prpf39, LOC366772, Hmbs, Itgb2, Lyz2,
Cdc42ep3, Psme1, Id3, Pip4k2a, Ccna2, Cdc42, Lamtor4, Mdh2, Brd2, Hapln1, Npm1, Prkag1, Hspa8, Cnn2, Nap1l1, Isca1, Prex1, Hemgn, Luc7l2, Rps20, Khk, Pglyrp1, Eef1e1, Hmox1, Nup37,
Lyl1, Psmb2, Rnaset2, Cstb, Snw1, Cotl1, RT1-Da, Usp7, Ttc1, Ccl6, Rpsa, Fuca1, Gadd45a, Ceacam1, Ptpa, Sap18, Psmb9, Samd9, Prr13, Prdx2, Mrpl17, Cmpk2, Fcgrt, Atp5pb, Atp5po,
Mtch2, Eif3h, Mkrn1, Rps5, Tardbp, Slc3a2, Gda, Spp1, Cdkn1a, Septin2, Pts, Cox7b, Srsf11, Fam117a, Dynll1, Acp5, Psma1, Llph-ps1, Dars1, Limd2, Ctsc, Slc66a2, Sub1, Dnaja2, Nap1l4,
Csde1, LOC120102456, P2rx2, Ctla2a, Ube2f, Atg4b, Bnip3l, Gdi2, Bpgm, Alad, Creg1, Acyp1, Smap2, Psmc1, Psmb10, Pfdn5, Lamtor2, Col10a1, Ran, Prf1, Sdf4, Col5a1, Dnajc8, Glul, Akr1b1,
Sdhb, Ppp1cc, Stat3, Hprt1, Pacsin2, Son, Cd63, Bach1, Hacd2, Tceal8, Eif4e2, Gemin6, Ddx27, Tars1, Gypc, Ube2l6, Dazap1, Prdx1, Atp5f1c, Rbm3, RGD1563521, Tmcc2, Ca2, Cdc25b, Fxyd2,
Atp6v1f, Mrps18b, Cdkn3, Rpl35a, Hnrnpf, Fech, Zfp469, Carhsp1, Tagln, Tollip, Nsun2, Rps7-ps20, Fbl, Ifit3, Mapre1, Ifit1, Hsbp1, Clta, Aif1, Rnf130, Gclm, Uqcrh, Smox, Fcgr3a, Hspa5,
Psma5, Tacc3, Alox15, Ccl5, Oas1k, Kmt2b, Ctss, Apoe, Ybx1, Ndufs7, Gss, Arpc1b, Snrnp200, Slc25a3, Slc40a1, Orm1, C1qa, Tspan8, H2az2, Cdr2, Septin9, LOC120101643, Apeh, Emb, Mpst,
Lgals1, Rpl6, Ccng1, Lilrb4, Fam111a, Ikzf5, Nop10, Cyb5a, C1qc, Ewsr1, Wdr45, Tmem176a, Lrg1, Vmp1, Ndufb8, Abcb10, Hbs1l, Utp3, Gch1, Hmgn1, Rps17, Ucp2, Ppm1a, Mrpl18, Rps11,
Fam89b, Fam32a, Apobec1, Dnase1l3, Bcas2, Rpl32, Dhrs1, Tmem256, Nxt1, Sod1, Msrb1, Rps10, Btf3, Prpf38b, Rab8b, Fcgr1a, Psmc5, Rpl39, Exosc7, Ciao2a, Lsm5, Srd5a3, Hspe1, C1qbp, Cycs,
Eif2s2, Coxfa4l3, Lamp1, Nme1, Rpl10a, Manf, Dnajc9, Mmp14, Rab5if, Tsc22d4, RGD1561181, Etfb, Sparc, Cd74, Coro1b, Rnf10, Rsad2, Trir, Hdgfl2, Morc3, S100b, Hipk1, Adra1b, Ptpn18, Cox7a2l,
Cndp1, Ywhag, Psma6, Fbxl5, Psme2, Clic2, Mpp1, Clec4a3, Fzd5, Slc48a1, Grn, Arpc1a, Psmd4, Inpp5f, Eef1g, Tpt1, Ybx3, C1qb, Canx, Tap1, Nudc, Lgals3bp, Psenen, Scoc, Fth1,
Farsb, Cxcl12, Rnf114, Cpeb4, Rps8, Rmdn3, Eef1b2, Rnf187, Psma4, Stmp1, Ccni, Mybl2, Rgr, Irf7, Urah, Vsir, Col9a2, Amfr, Rac1, LOC100912041, Apoa1, Uqcrc2, Phospho1, Plcl2, S100a9,
Mrpl27, Ssb, Atp5f1a, Irf1, Alox5ap, Cyrib, Atg101, Ypel4, Acta2, Mdc1

Down-regulated or lower (265):
Ptpn6 Syvn1 Atp6v1a Ptp4a3 Cfl1 Polr2g Lig4 Dus1l Snrpel1 Nptxr Fhl1 Prph Tk1 Stradb Ankrd10 Lmo4 Actl6a Polr1h Etnk1 Cyb561a3 Sdcbp Shmt2 Macroh2a1 Uba2 Rbis
Sirt7 Ghdc Arl5c Prelid1 Tprg1l Rrp7a Cggbp1 Nup210 Ostf1 Ppp4r3a Ppp1r18 Akt1 Mmp2 Sumo3 Babam2 Baz1b Lig1 Haus4 Usp33 Ctbp1 Hmga2 Septin5 Rnpep Rb1 Usp3
Arhgap45 Nnt Otud3 Serp1 Ube2b Abhd8 Stmn1 Arl6ip5 B3GNT1 Gsta2 Ddx54 Psmb3 Pcbp1 Incenp Maf1 Skap2 Gripap1 S100a4 Sit1 Serbp1 Ldha Igfbp5 Arf5 Cdk1 Rpl12
Cul3 Rps19 Txnip Arhgdib Kifc1 Cxxc5 Serf2 Dennd4b Tmem14c Pabir1 Tes Cd37 Ints14 Inhbe Trak2 Ap1s2 Tmpo Uhrf2 Ptpn11 Hmgb2 Kel Atp6ap2 Hmgn3 Prps1 Cdv3l1
Katnbl1 Smco4 Glcci1 Adprs Tuba1b Msl2 Pld2 Zfx Asxl1 Mrps5 Atp5mc2 Smim14 Hnrnpk Rhoc Tmed9 Urod Nlgn2 Lsp1 Sf3b2 Pgap6 Grk2 Rpl10 Sptbn1 Slc4a1 Fem1b
Dusp7 Mbd3 Arap1 Scarb1 Zranb3 Ctnnbl1 Cdk19 Stk38 Dpp4 Chd3 Pkib Numb Mgat1 Alas2 Bloc1s2 Vps51 Hal Rbm8a Rps6 Tln1 Psma2 Jkamp Pnp Rpl23 Gmfg
Swi5 Pecr Copb2 Spon2 H2ax Padi3 Kif15 Eif5 Fbxw5 Cog2 Nkg7 Spcs3 Stip1 Pan3 Txn1 Csrp1 Pik3cd Furin Mmp9 Fermt3 Ola1 Lcn2 Ckap5 Plac8 Hp
Faap24 Top1 Pom121 Cnp Cdkn2c Wipf1 HIAT1 Sae1 Arrb2 Cnpy3 Zup1 Tmem223 Rps15 Mgst1 Zfp36l2 Anp32e Tspan3 Kcna2 Dnmt1 Mrfap1 Uso1 Nedd8 Adora3 Emc10 Serpina3m
Smad5 Xpo7 Cox5a Sh3bgrl3 Pgam1 Myh9 Tubb5 Rbbp7 Rack1 Tmed7 Tbce Ncoa3 Fgf9 Tubb4b Fcnb Stt3b Sars1 Kntc1 Rnps1 Bex3 Rbm10 Ppp1cb Mknk1 Map4k3 Hrg
Cdip1 Hp1bp3 Abi1 Ankrd13c Tcp1 Usp5 LOC685548 Glod5 Sert1 Banf1 Use1 Hnrnpm Slc6a18 Slc16a1 Fmnl3 Tmem50a Tagln2 Ebf1 Ppp4r1 Srgn Ap2m1 Atp5mc3 Prc1 Prg2 Ldhal1
Phb2 Vdac3 Pitpnb Fastkd2 Brox Cbfb Clk4 Lsm14a Cops4 Pnrc1 Stk10 Scn4a Anxa1 Zfand6 Ip6k1
